Gene set: CPC006 T3M10 6H-pt-630-10.0
Species: Homo sapiens
Database: Enrichr library LINCS L1000 Chem Pert
Set type: genes differentially expressed after treatment with a drug or compound
Resource: https://clue.io/

Up-regulated or higher (90):
ACKR4, ADCK2, ADGRV1, ALDOC, AMZ2, AP2S1, APOA1, ARFRP1, ARHGAP35, ARHGEF17, ARHGEF6, ARL2BP, ATAD2, ATF7IP, BAHCC1, BBIP1, BMP2K, BRCA2, C4BPA, C6orf62, CALU, CCDC81, CD40, CDK6, CDKN1C,
CEACAM1, CENPN, CIB2, COCH, CTBP2, CYB5R2, DDX19A, DOP1A, DUSP1, DYRK1B, EID1, EIF5A, ELK1, EPS15, EPS8, ERG28, GAD2, GNAS, GNAT1, GNG5, GTF2E2, HBS1L, HEATR1, IGF2R, IGFALS,
IMPDH1, INHBE, IQCH, KCNQ1, MTMR7, MYLK, NOX4, NPBWR2, NPHS1, NPHS2, NPM1, NPR2, NPR3, NR2F6, NRG1, NRP1, OPLAH, OTUB1, PAIP1, PDS5A, PHC1, PKIG, PLP2, PMP22, PNLIPRP2,
PPIB, PPID, PPIG, PTBP2, RARB, RPAIN, RSU1, ST6GAL1, SYTL2, TAF1D, TESK1, TGM1, VCL, XPNPEP2, ZNF33B

Down-regulated or lower (92):
- ABCG1 (ATP binding cassette subfamily G member 1)
- ACOT7 (acyl-CoA thioesterase 7)
- ANK1 (ankyrin 1)
- AP1S1 (adaptor related protein complex 1 subunit sigma 1)
- APOC1 (apolipoprotein C1)
- ARMH3 (armadillo like helical domain containing 3)
- ATF5 (activating transcription factor 5)
- ATRAID (all-trans retinoic acid induced differentiation factor)
- ATXN7L1 (ataxin 7 like 1)
- BCR (BCR activator of RhoGEF and GTPase)
- C2CD2L (C2CD2 like)
- CADM4 (cell adhesion molecule 4)
- CANX (calnexin)
- CAST (calpastatin)
- CBX8 (chromobox 8)
- CCDC144A (coiled-coil domain containing 144A)
- CCL18 (C-C motif chemokine ligand 18)
- CCL5 (C-C motif chemokine ligand 5)
- CD63 (CD63 molecule)
- CDH3 (cadherin 3)
- CDHR1 (cadherin related family member 1)
- CEP104 (centrosomal protein 104)
- CEP68 (centrosomal protein 68)
- CEP76 (centrosomal protein 76)
- CHPF2 (chondroitin polymerizing factor 2)
- CLCA2 (chloride channel accessory 2)
- CLEC16A (C-type lectin domain containing 16A)
- CLU (clusterin)
- CNOT4 (CCR4-NOT transcription complex subunit 4)
- CORO1A (coronin 1A)
- CPD (carboxypeptidase D)
- CRK (CRK proto-oncogene, adaptor protein)
- CTAG2 (cancer/testis antigen 2)
- CTSE (cathepsin E)
- CXCR4 (C-X-C motif chemokine receptor 4)
- DHDDS (dehydrodolichyl diphosphate synthase subunit)
- DRAP1 (DR1 associated protein 1)
- DUSP4 (dual specificity phosphatase 4)
- EHD1 (EH domain containing 1)
- EHMT1 (euchromatic histone lysine methyltransferase 1)
- EI24 (EI24 autophagy associated transmembrane protein)
- ENSA (endosulfine alpha)
- EPRS1 (glutamyl-prolyl-tRNA synthetase 1)
- ERBB2 (erb-b2 receptor tyrosine kinase 2)
- FSD1 (fibronectin type III and SPRY domain containing 1)
- GALE (UDP-galactose-4-epimerase)
- GNL3L (G protein nucleolar 3 like)
- GPR65 (G protein-coupled receptor 65)
- GRIN1 (glutamate ionotropic receptor NMDA type subunit 1)
- GTF3C2 (general transcription factor IIIC subunit 2)
- H2BC4 (H2B clustered histone 4)
- HNF4A (hepatocyte nuclear factor 4 alpha)
- HOXD11 (homeobox D11)
- HSPB7 (heat shock protein family B (small) member 7)
- ICAM2 (intercellular adhesion molecule 2)
- IGF2-AS (IGF2 antisense RNA)
- INTS3 (integrator complex subunit 3)
- KCNMA1 (potassium calcium-activated channel subfamily M alpha 1)
- KLHL26 (kelch like family member 26)
- MIA2 (MIA SH3 domain ER export factor 2)
- MLLT11 (MLLT11 transcription factor 7 cofactor)
- MPZL1 (myelin protein zero like 1)
- MRPL15 (mitochondrial ribosomal protein L15)
- MRPS2 (mitochondrial ribosomal protein S2)
- MTHFD2 (methylenetetrahydrofolate dehydrogenase (NADP+ dependent) 2, methenyltetrahydrofolate cyclohydrolase)
- MVB12B (multivesicular body subunit 12B)
- NUBP2 (NUBP iron-sulfur cluster assembly factor 2, cytosolic)
- ODAD2 (outer dynein arm docking complex subunit 2)
- ODR4 (odr-4 GPCR localization factor homolog)
- P4HA2 (prolyl 4-hydroxylase subunit alpha 2)
- PARP1 (poly(ADP-ribose) polymerase 1)
- PCBD1 (pterin-4 alpha-carbinolamine dehydratase 1)
- PGRMC1 (progesterone receptor membrane component 1)
- PHGDH (phosphoglycerate dehydrogenase)
- PLS1 (plastin 1)
- POU4F2 (POU class 4 homeobox 2)
- PPP2R5D (protein phosphatase 2 regulatory subunit B'delta)
- PRDX6 (peroxiredoxin 6)
- PRKACA (protein kinase cAMP-activated catalytic subunit alpha)
- PSMD10 (proteasome 26S subunit, non-ATPase 10)
- RAD50 (RAD50 double strand break repair protein)
- RB1 (RB transcriptional corepressor 1)
- SCP2 (sterol carrier protein 2)
- SLC35F2 (solute carrier family 35 member F2)
- STK10 (serine/threonine kinase 10)
- TATDN2 (TatD DNase domain containing 2)
- TBPL1 (TATA-box binding protein like 1)
- TJAP1 (tight junction associated protein 1)
- TMEM109 (transmembrane protein 109)
- TRAM2 (translocation associated membrane protein 2)
- TRIB1 (tribbles pseudokinase 1)
- WSB1 (WD repeat and SOCS box containing 1)
